BRD-K75745425
Homo sapiens, Harmonizome dataset LINCS L1000 CMAP Chemical Perturbation Consensus Signatures

Set type: small molecule perturbation
Association: gene-small molecule associations by differential expression of gene following small molecule perturbation
Measurement: gene expression by L1000 assay

Increased expression (4):
ZNF589, SYNGR1, FAM131A, CREBL2

Decreased expression (14):
POLR2I, COX6B1, TMEM147, TBCB, CAPNS1, ANKRD27, PDCD5, ZNRD2, PSMD8, DNAJA3, RBM42, NDUFB4, ELOB, COA3
